Retinoic acid_NCI-H1573
Homo sapiens, Harmonizome dataset Tahoe Therapeutics Tahoe 100M Perturbation Atlas

Retinoic acid perturbation in NCI-H1573 cell line (Tahoe Therapeutics)

Set type: drug perturbation
Association: gene-drug perturbation associations by differential expression of gene following drug perturbation
Measurement: gene expression by RNA-seq

Increased expression (100):
ASPH, THSD4, UBC, EGFR, INTS6, MYOF, PDE4D, GPRC5A, PTPRM, HSP90AA1, AGAP1, HERC4, PDLIM5, HIVEP2, RNF213, KCNMA1, MACF1, IMMP2L, FNDC3B, SCEL, RPS27A, CEACAM6, CAV1, PRKCA, SMAD3,
HNRNPA2B1, CEMIP, PM20D1, NPAS2, TBC1D8, KRT7, HOMER1, SMYD3, PCBP2, HSP90AB1, TMSB10, MCL1, IGFBP5, SHANK2, RPS3, PTMA, PITPNC1, EIF2AK2, AHNAK, FLNB, ZSWIM6, PPP6R3, SLCO4A1, NHS, IFI44L,
SP100, CMIP, AP1S3, SFPQ, NAP1L1, MKNK2, GBE1, DST, TRIO, GPHN, GRB10, PSD3, CCSER1, NR4A1, AKAP13, FUS, ASAP1, CTBP2, IGF1R, ENO1, B2M, LPP, MLPH, ANKRD11, PTK2,
EGLN3, RAD51B, PKM, IFI44, IFI6, MBNL1, GLS2, APP, KRT8, FNIP1, SUMF1, CTNND1, MX1, SRSF5, PARP14, NPM1, NTSR1, TNS3, DIP2B, NAALADL2, SMOC1, ATP2A2, CTTN, WWOX, ATP1B1

Decreased expression (100):
GAPDH, FTH1, TXNRD1, CES1, ERO1A, CYP24A1, MT2A, NAMPT, OSMR, IGFBP3, HDLBP, PTGS2, BLZF1, LOC112694756, TMEM165, H1-0, ELL2, EIF1, EGR1, FTL, CD55, PATJ, GOLGB1, LANCL2, TES,
ZBTB20, NGLY1, NPC1, SOD2, SPAG9, MGAT4C, CANX, NDRG1, PDIA3, GM2A, RPLP0, RABGEF1, BMAL2, RPS6, BRWD3, LAMA4, DDX17, BTG1, LRRFIP1, MKI67, RPL35A, KMT2A, SEC31A, RPLP1, ABLIM1,
PGK1, ROBO1, CAMTA1, ASH1L, MARF1, RAP1B, AFF4, ARL5B, CIB1, PTPN12, PJA2, WASF2, ANXA2, PHLDA1, UBE2D3, MYO1B, MORF4L2, TSC22D2, VEZT, LAMB3, YWHAZ, PPFIA1, WDR45B, SMURF1, AKR1C1,
TENT5A, RTN4, SPRED2, CPE, RAD21, ARPC2, ECD, CEACAM5, KMT5B, CCNK, FGD6, RNF149, LMAN1, SEPTIN2, BRWD1, METTL9, MINDY2, RAB7A, ITFG1, MAP3K2, RAB1A, COXFA4L3, GORASP2, HM13, FRY
